# Gfi1 (DataSet_11_053)

Organism: Mus musculus
Source: KnockTF
Method: differential expression after knockdown or knockout of a transcription factor or cofactor; direction is not given

Most changed genes, in the source's order (200):
Igsf6 Spp1 Dmkn Ccl12 Hp Arg1 Ltb4r1 Ccl2 Fcgr1 Mmp13 Clec5a Ctsg Hdc Elane Cfb Cxcl11 Serpinb2 Prtn3 Guca1a Slc22a4 Tfec Fpr2 Clec4e Ms4a3 Il4
Fcgr3 Mgst1 Lcn2 Maged1 Saa3 Ear1 Cd14 Tubb6 Plxnb2 Trem1 Mpo Bst1 C3 Mmp8 Tgfbi Anxa1 Npl Gstm1 Ptgs2 Vpreb1a Tlr2 Cd34 Prg2 Rasa4 Dram1
Pla2g7 Upp1 Clec4n Ccr1 Il17a Lyz1 F13a1 Lpl Nupr1 Ifitm1 Cybb Ly6i Cebpa Lum Fcer1g Gpr84 Ccl9 Cnga1 Slpi Lyz2 Clec4d Csf2rb Prg3 Anxa3 Eif2s3y
Cyp4a31 Bnip3 Tgm2 Klra15 Clec7a Cd302 Trem3 Adss1 Arhgef10l App Pstpip2 Dnmt3l Abcd2 Cebpd F10 Ifi204 Lrg1 Acaa1b Slc6a20a Fgl2 Alox5ap Krtap16-1 Gldc Slc15a3 Hlx
Alox8 Slc6a1 Epx Hck Cd19 Nos2 Thbd Pla2g4a Fes Lbp Fcgr2b Il1rn Tnni1 Batf2 Serpinb1a Il1b Tyrobp Akr1c18 Ccr9 Il6 Ccr10 Xirp1 Ncf2 Cidea Msr1
Pik3ap1 Smpx Met Lst1 Emilin1 Csf1r Art2b Acot1 Pld1 Cyp3a16 Steap4 Sh3gl3 Chmp4c B4galt6 S100a8 Cd93 Tnfaip2 Wnt7a Mep1b Pilra Emp1 Fut7 Serpine2 F5 Cfp
Napsa Slamf8 Gpc1 Plcd1 Ttc39c Csf3r Mmp12 Slc16a7 Fkbp1b Nhsl2 Bmx Cpa3 Zmiz1 Fabp6 Krtap6-7 Fcgr4 B3gnt8 Ms4a2 Mcpt8 Zfp423 Csf2rb2 Ifitm3 Prkg1 Myadm Il1r1
Casp1 Shroom1 Cav2 Trpm1 Igfals Trat1 Srgap1 Smpdl3b Pla2g5 Dusp26 Dspp Gas7 Anxa2 Cxcl9 En1 Zeb2 Ffar2 Rab32 Papss2 Sirpa Tmem150b Idh1 Ddx3y Tmem176a Pygl
